trichostatin A-6993
Homo sapiens, Harmonizome dataset CMAP Signatures of Differentially Expressed Genes for Small Molecules

Set type: small molecule perturbation
Association: gene-small molecule associations by differential expression of gene following small molecule perturbation
Measurement: gene expression by microarray

Increased expression (98):
- ACSBG1 (acyl-CoA synthetase bubblegum family member 1)
- ACSF2 (acyl-CoA synthetase family member 2)
- AHNAK2 (AHNAK nucleoprotein 2)
- AKAP12 (A-kinase anchoring protein 12)
- ALDOC (aldolase, fructose-bisphosphate C)
- ARMCX2 (armadillo repeat containing X-linked 2)
- BAIAP2 (BAR/IMD domain containing adaptor protein 2)
- BAIAP3 (BAI1 associated protein 3)
- CAVIN1 (caveolae associated protein 1)
- CCDC28A (coiled-coil domain containing 28A)
- CCNA1 (cyclin A1)
- CDKN2D (cyclin dependent kinase inhibitor 2D)
- CLGN (calmegin)
- CLMN (calmin)
- CRISPLD2 (cysteine rich secretory protein LCCL domain containing 2)
- CSRP2 (cysteine and glycine rich protein 2)
- CXADR (CXADR cell adhesion molecule)
- CYLD (CYLD lysine 63 deubiquitinase)
- CYP46A1 (cytochrome P450 family 46 subfamily A member 1)
- DHRS2 (dehydrogenase/reductase 2)
- DNAJC12 (DnaJ heat shock protein family (Hsp40) member C12)
- DNAJC6 (DnaJ heat shock protein family (Hsp40) member C6)
- DPYSL4 (dihydropyrimidinase like 4)
- EFNA3 (ephrin A3)
- EFNB3 (ephrin B3)
- EGR1 (early growth response 1)
- ELOVL4 (ELOVL fatty acid elongase 4)
- FKBP1B (FKBP prolyl isomerase 1B)
- FN1 (fibronectin 1)
- FSCN1 (fascin actin-bundling protein 1)
- FYN (FYN proto-oncogene, Src family tyrosine kinase)
- GCHFR (GTP cyclohydrolase I feedback regulator)
- GEM (GTP binding protein overexpressed in skeletal muscle)
- GFPT2 (glutamine--fructose-6-phosphate transaminase 2)
- GLCE (glucuronic acid epimerase)
- GLRX (glutaredoxin)
- GLS (glutaminase)
- GRK5 (G protein-coupled receptor kinase 5)
- GTF2B (general transcription factor IIB)
- HEY1 (hes related family bHLH transcription factor with YRPW motif 1)
- HSPA2 (heat shock protein family A (Hsp70) member 2)
- IRF6 (interferon regulatory factor 6)
- IRF7 (interferon regulatory factor 7)
- KIAA0513 (KIAA0513)
- KIF13B (kinesin family member 13B)
- KIF5C (kinesin family member 5C)
- LIMA1 (LIM domain and actin binding 1)
- MAPRE2 (microtubule associated protein RP/EB family member 2)
- MAPT (microtubule associated protein tau)
- MAST3 (microtubule associated serine/threonine kinase 3)
- MLF1 (myeloid leukemia factor 1)
- MMD (monocyte to macrophage differentiation associated)
- NES (nestin)
- NME5 (NME/NM23 family member 5)
- NPC1 (NPC intracellular cholesterol transporter 1)
- NXN (nucleoredoxin)
- OASL (2'-5'-oligoadenylate synthetase like)
- PADI3 (peptidyl arginine deiminase 3)
- PAIP2B (poly(A) binding protein interacting protein 2B)
- PARP16 (poly(ADP-ribose) polymerase family member 16)
- PCDH9 (protocadherin 9)
- PDE4DIP (phosphodiesterase 4D interacting protein)
- PIK3CD (phosphatidylinositol-4,5-bisphosphate 3-kinase catalytic subunit delta)
- PMEL (premelanosome protein)
- PPARD (peroxisome proliferator activated receptor delta)
- PRPH (peripherin)
- RAB11FIP1 (RAB11 family interacting protein 1)
- RAB40B (RAB40B, member RAS oncogene family)
- RGL1 (ral guanine nucleotide dissociation stimulator like 1)
- RGS2 (regulator of G protein signaling 2)
- RIPK4 (receptor interacting serine/threonine kinase 4)
- RPL3L (ribosomal protein L3 like)
- RPS6KA5 (ribosomal protein S6 kinase A5)
- RTN2 (reticulon 2)
- RUNDC3B (RUN domain containing 3B)
- SELENOP (selenoprotein P)
- SERPINB5 (serpin family B member 5)
- SERPINB9 (serpin family B member 9)
- SERPINI1 (serpin family I member 1)
- SH3GL3 (SH3 domain containing GRB2 like 3, endophilin A3)
- SIRT4 (sirtuin 4)
- SLC17A7 (solute carrier family 17 member 7)
- SLC26A2 (solute carrier family 26 member 2)
- STXBP1 (syntaxin binding protein 1)
- SYT11 (synaptotagmin 11)
- TMSB15A (thymosin beta 15A)
- TRIM2 (tripartite motif containing 2)
- TUBB2A (tubulin beta 2A class IIa)
- TUFT1 (tuftelin 1)
- TXNIP (thioredoxin interacting protein)
- ULBP2 (UL16 binding protein 2)
- WDR19 (WD repeat domain 19)
- WDR47 (WD repeat domain 47)
- WIPI1 (WD repeat domain, phosphoinositide interacting 1)
- ZCCHC24 (zinc finger CCHC-type containing 24)
- ZDHHC11 (zDHHC palmitoyltransferase 11)
- ZNF10 (zinc finger protein 10)
- ZNF204P (zinc finger protein 204, pseudogene)

Decreased expression (100):
- ACKR3 (atypical chemokine receptor 3)
- ADNP (activity dependent neuroprotector homeobox)
- AMIGO2 (adhesion molecule with Ig like domain 2)
- AP5S1 (adaptor related protein complex 5 subunit sigma 1)
- ARHGEF5 (Rho guanine nucleotide exchange factor 5)
- ASPSCR1 (ASPSCR1 tether for SLC2A4, UBX domain containing)
- BCAR3 (BCAR3 adaptor protein, NSP family member)
- CBFA2T3 (CBFA2/RUNX1 partner transcriptional co-repressor 3)
- CBR3 (carbonyl reductase 3)
- CCND1 (cyclin D1)
- CDC50B (cell division cycle 50 P4-ATPase accessory subunit B)
- CDK5RAP2 (CDK5 regulatory subunit associated protein 2)
- CDKN1B (cyclin dependent kinase inhibitor 1B)
- COIL (coilin)
- CTCF (CCCTC-binding factor)
- CTDSP1 (CTD small phosphatase 1)
- CXCL12 (C-X-C motif chemokine ligand 12)
- DKK1 (dickkopf Wnt signaling pathway inhibitor 1)
- DUSP4 (dual specificity phosphatase 4)
- E2F3 (E2F transcription factor 3)
- EFNA1 (ephrin A1)
- EGR3 (early growth response 3)
- EOGT (EGF domain specific O-linked N-acetylglucosamine transferase)
- ERBIN (erbb2 interacting protein)
- ESRP2 (epithelial splicing regulatory protein 2)
- FAM30A (family with sequence similarity 30 member A)
- FJX1 (four-jointed box kinase 1)
- FOXA1 (forkhead box A1)
- FOXD1 (forkhead box D1)
- GABPB1 (GA binding protein transcription factor subunit beta 1)
- GATA3 (GATA binding protein 3)
- GTF2I (general transcription factor IIi)
- HIRIP3 (HIRA interacting protein 3)
- HIVEP1 (HIVEP zinc finger 1)
- HOXC11 (homeobox C11)
- INHBB (inhibin subunit beta B)
- IRS1 (insulin receptor substrate 1)
- IRX5 (iroquois homeobox 5)
- KCNK1 (potassium two pore domain channel subfamily K member 1)
- KCTD15 (potassium channel tetramerization domain containing 15)
- KEAP1 (kelch like ECH associated protein 1)
- LMNB1 (lamin B1)
- LUC7L2 (LUC7 like 2, pre-mRNA splicing factor)
- MACROH2A2 (macroH2A.2 histone)
- MEPCE (methylphosphate capping enzyme)
- METTL8 (methyltransferase 8, tRNA N3-cytidine)
- MSL1 (MSL complex subunit 1)
- MYC (MYC proto-oncogene, bHLH transcription factor)
- MYD88 (MYD88 innate immune signal transduction adaptor)
- NMI (N-myc and STAT interactor)
- NPY1R (neuropeptide Y receptor Y1)
- NR1H2 (nuclear receptor subfamily 1 group H member 2)
- NRIP1 (nuclear receptor interacting protein 1)
- P2RY6 (pyrimidinergic receptor P2Y6)
- PCNT (pericentrin)
- PGGT1B (protein geranylgeranyltransferase type I subunit beta)
- PHLDA3 (pleckstrin homology like domain family A member 3)
- PLK1 (polo like kinase 1)
- POGK (pogo transposable element derived with KRAB domain)
- PRNP (prion protein (Kanno blood group))
- PRR15L (proline rich 15 like)
- PTPN9 (protein tyrosine phosphatase non-receptor type 9)
- RASGRP1 (RAS guanyl releasing protein 1)
- RBM23 (RNA binding motif protein 23)
- RGS19 (regulator of G protein signaling 19)
- RRS1 (regulator of ribosome synthesis 1)
- SEMA4C (semaphorin 4C)
- SETD1B (SET domain containing 1B, histone lysine methyltransferase)
- SFMBT1 (Scm like with four mbt domains 1)
- SLC27A6 (solute carrier family 27 member 6)
- SLC35F2 (solute carrier family 35 member F2)
- SMAD7 (SMAD family member 7)
- SREK1 (splicing regulatory glutamic acid and lysine rich protein 1)
- SRSF4 (serine and arginine rich splicing factor 4)
- SRSF8 (serine and arginine rich splicing factor 8)
- STBD1 (starch binding domain 1)
- STC2 (stanniocalcin 2)
- TGIF1 (TGFB induced factor homeobox 1)
- TLCD3A (TLC domain containing 3A)
- TMEM268 (transmembrane protein 268)
- TRAF5 (TNF receptor associated factor 5)
- TRIB3 (tribbles pseudokinase 3)
- TRIM16 (tripartite motif containing 16)
- TRIM8 (tripartite motif containing 8)
- TRPS1 (transcriptional repressor GATA binding 1)
- TSKU (tsukushi, small leucine rich proteoglycan)
- TSSC4 (tumor suppressing subtransferable candidate 4)
- UBL4A (ubiquitin like 4A)
- UBTF (upstream binding transcription factor)
- UCK2 (uridine-cytidine kinase 2)
- USP21 (ubiquitin specific peptidase 21)
- XBP1 (X-box binding protein 1)
- YJU2 (YJU2 splicing factor homolog)
- ZC3H4 (zinc finger CCCH-type containing 4)
- ZHX2 (zinc fingers and homeoboxes 2)
- ZIC1 (Zic family zinc finger 1)
- ZNF253 (zinc finger protein 253)
- ZNF32 (zinc finger protein 32)
- ZNF408 (zinc finger protein 408)
- ZNF692 (zinc finger protein 692)
